Rucaparib (phosphate)_SW 1088
Homo sapiens, Harmonizome dataset Tahoe Therapeutics Tahoe 100M Perturbation Atlas

Rucaparib (phosphate) perturbation in SW 1088 cell line (Tahoe Therapeutics)

Set type: drug perturbation
Association: gene-drug perturbation associations by differential expression of gene following drug perturbation
Measurement: gene expression by RNA-seq

Increased expression (100):
COL6A3, MT2A, HSP90B1, FTH1, GAPDH, NDRG1, B2M, ANXA2, ARRDC3, NAMPT, HLA-A, RAB1A, SPARC, ITGA5, SERPINE1, HLA-C, FAM13A, ZC3HAV1, PDIA3, VEGFA, PDIA4, AHNAK, MYH9, CALR, ELL2,
SDC4, ADM, SPTBN1, P4HA1, DSCAM, HOOK2, HLA-B, ZNF292, SPAG9, LGALS1, BHLHE40, KMT2E, SF3B1, OGA, LOC112694756, LRRFIP1, MAP4K4, ITGA2, HILPDA, EEF2, IGFBP7, TMEM263, FNDC3A, UGCG, PDIA6,
RPS8, PTMA, RPL12, HNRNPA2B1, NR3C1, NUCKS1, CD44, STC1, SEC31A, PTGES2, CAPZA1, PABPC1, ANLN, TNIP1, GOLGB1, EIF2AK3, COPA, FLNA, ARL6IP1, GPBP1, UBR5, PPP1CB, ERO1A, TPM3, HIPK2,
PPDPF, RBFOX2, DDIT4, WDR45B, MT1X, ANXA1, CCNI, COG5, SOD2, RPL37, ITGB1, HNRNPA1, RNMT, CALU, RAB8B, AKAP12, ZNF395, LMO7, RPL23, FKBP10, NPM1, ENO1, CD109, PCBP2, RPL37A

Decreased expression (100):
TMSB10, HSPA5, SEMA5A, VCL, CALD1, VIM, PRELID2, GLIS3, AUTS2, TIMP3, PHLDA1, DPYD, EXT1, IMMP2L, COL1A2, SLC8A1, SLC16A1, PTPN14, NAV1, F3, ATP13A3, HIBADH, DST, SEMA3A, FBXO11,
DCBLD2, TPM4, ZFAND3, FAM20C, FRMD4A, ROBO1, LUC7L2, HMGA2, KAZN, LDHA, TPM1, RRBP1, PSD3, FTL, LUC7L3, ARF4, UBE2R2, PCNX1, SERPINE2, LCOR, PRKCA, RASAL2, CLIC4, GBE1, PALLD,
EGR1, TAX1BP1, RABGEF1, UBE2H, ZEB2, JAG1, TNNC1, CEP350, GLIPR1, TXNDC11, AKAP9, NSD1, SOX5, IGFBP5, DNAH11, GNB1, NRG1, MAP4, PCDH7, ZFC3H1, VMP1, IFIT3, FBXL7, PAFAH1B1, SMARCA4,
KDM4C, CHD1, WARS1, IARS1, TRAK2, NKTR, CPQ, TAF1D, PTPRG, GOLGA8B, TAPBP, CCDC6, MAPK8, NT5E, FLOT1, ATF6, LINGO2, FOXN3, MAST2, SRSF11, WDR1, TPST1, NALF1, RHOB, ABL2
